Organism: Mus musculus (genes given as human orthologs)
Source: Harmonizome dataset RummaGEO Drug Perturbation Signatures
Set type: drug perturbation
Association: gene-drug perturbation associations by differential expression of gene following drug perturbation
Measurement: gene expression by RNA-seq

Increased expression (1503):
AAAS, ABCA1, ABCA5, ABCB1, ABCD2, ABCG1, ABCG2, ABHD12, ABHD17C, ABLIM1, ACAP1, ACE, ACER2, ACKR2, ACKR3, ACKR5, ACO1, ACOD1, ACOX3, ACP2, ACP5, ACSL4, ACTB, ACTG1, ACTR2,
ACTR3, ACVRL1, ADAM10, ADAM15, ADAM17, ADAM9, ADAMTS1, ADAMTS10, ADAMTS12, ADAMTS2, ADAMTS4, ADAMTS6, ADAMTSL3, ADCY7, ADCY8, ADGRA2, ADGRE1, ADGRF5, ADGRG2, ADGRG6, ADGRL2, ADGRL3, ADORA2A, AGER, AGO1,
AGO3, AGPAT4, AGRN, AHNAK, AHNAK2, AHR, AIM2, AKAP11, AKAP5, AKT3, ALOX5AP, ANAPC1, ANGPT1, ANGPTL2, ANGPTL8, ANKRD50, ANO5, ANTXR1, ANXA1, ANXA2, ANXA3, ANXA5, AOAH, AP1S2, AP3M1,
APAF1, APBB1IP, APBB2, APH1A, APLNR, APOBEC1, APOC2, APOE, AQP1, AQP5, ARAP2, AREL1, ARHGAP15, ARHGAP20, ARHGAP29, ARHGAP30, ARHGAP31, ARHGAP35, ARHGAP4, ARHGAP45, ARHGAP9, ARHGDIA, ARHGDIB, ARHGEF6, ARHGEF7,
ARL11, ARL15, ARL4C, ARL5A, ARL6IP5, ARMCX2, ARMCX4, ARPC1B, ARPC2, ARPC4, ARRB1, ARSA, ASAH1, ASPM, ATAD5, ATG9B, ATM, ATP1A3, ATP6V0A1, ATP6V0C, ATP6V0D2, ATP6V1A, ATP8B4, AXL, B2M,
B3GNT5, BANK1, BCAM, BCL11A, BCL11B, BCL2, BCL2L11, BCL6B, BDKRB2, BGN, BICC1, BIRC2, BIRC6, BLK, BLTP1, BMP4, BMP5, BMPER, BMPR2, BNC1, BRCA1, BRINP1, BRIP1, BROX, BST1,
BTK, BTLA, BUB1B, C14orf132, C18orf54, C19orf12, C1orf162, C1QA, C1QB, C1QC, C1QTNF5, C1QTNF6, C1QTNF7, C3AR1, C5, C5AR1, CA2, CACNA1D, CACNA1I, CADM1, CALCRL, CALU, CAMKK2, CAP1, CAPG,
CAPZA1, CARD11, CARD9, CARMIL2, CASP3, CASP8, CAV1, CBL, CCBE1, CCDC80, CCDC88A, CCDC9B, CCL2, CCL21, CCL22, CCN1, CCN2, CCN4, CCN5, CCNA2, CCNB1, CCND1, CCND2, CCNE1, CCNF,
CCNG1, CCR1, CCR2, CCR6, CCR7, CD151, CD180, CD19, CD2, CD200, CD200R1, CD22, CD248, CD276, CD28, CD300LF, CD302, CD33, CD34, CD37, CD38, CD3E, CD40, CD44, CD48,
CD52, CD53, CD6, CD63, CD68, CD72, CD74, CD79A, CD79B, CD81, CD84, CD86, CD8A, CD93, CDC20, CDC42, CDC42EP1, CDC42SE2, CDC50A, CDCA3, CDH11, CDH5, CDIPT, CDK19, CDK2,
CDK6, CDKN1A, CDKN2B, CELF2, CELF5, CEMIP, CEMIP2, CENPA, CENPE, CENPF, CEP170, CEP192, CERK, CERS6, CFH, CFL1, CH25H, CHI3L1, CHL1, CHST12, CHST14, CHST2, CHST3, CHST5, CHSY3,
CIITA, CILP, CIP2A, CISH, CKAP2, CKAP2L, CKAP4, CLCN5, CLDN18, CLDN4, CLEC14A, CLEC1A, CLEC1B, CLEC4D, CLEC4E, CLEC5A, CLEC7A, CLIC5, CLTC, CLU, CMKLR1, CMTM3, CNDP2, CNN2, CNOT6L,
CNRIP1, COL12A1, COL13A1, COL16A1, COL18A1, COL1A1, COL1A2, COL24A1, COL3A1, COL4A1, COL4A2, COL4A3, COL4A4, COL5A1, COL5A2, COL5A3, COL6A2, COL6A3, COL8A1, COLEC12, COLGALT1, COMMD3, COMMD4, CORO1A, CORO1B,
CORO1C, COTL1, COX4I2, COXFA4L2, CPEB4, CPM, CPXM1, CR2, CREG1, CRLF1, CSF1, CSF1R, CSF2RB, CSF3R, CSMD1, CSNK1G1, CSNK1G3, CSTB, CTHRC1, CTPS1, CTSB, CTSC, CTSD, CTSE, CTSH,
CTSL, CTSO, CTSS, CTSZ, CTTNBP2NL, CXCL12, CXCL13, CXCL14, CXCL16, CXCR3, CXCR4, CYBA, CYBB, CYFIP1, CYP7B1, CYRIB, CYSLTR1, CYTH4, CYYR1, DAB2, DACH1, DAG1, DAGLB, DCHS1, DCK,
DCLK1, DCLK2, DCSTAMP, DDAH1, DDB1, DDHD1, DDIAS, DENND4A, DGLUCY, DHFR, DHRS1, DIAPH3, DIPK2B, DISP2, DLC1, DLL4, DMXL2, DNASE1L3, DOCK1, DOCK10, DOCK11, DOCK2, DOCK4, DPEP2, DPP4,
DPT, DPY19L1, DPYSL2, DPYSL3, DRAM1, DSE, DSN1, DUSP6, E2F1, E2F8, EBF1, ECSCR, EDA2R, EDN1, EDNRA, EEF1A1, EEF2, EFEMP2, EFNA1, EGFL6, EGFL7, EGFLAM, EGR1, EGR2, EGR3,
EHD2, EHD3, EIF4A1, ELF4, ELK3, ELK4, ELMO1, ELOVL1, ELOVL5, EMCN, EMID1, EMILIN1, EMILIN2, EML4, EMP1, EMP3, ENC1, ENG, ENPEP, ENPP2, EPB41L2, EPHA3, EPHA4, EPHB4, EPN2,
ERAP1, ERLN, ESD, ESPL1, ESYT1, ETS1, ETV3, ETV4, ETV5, EVI2A, EVI2B, EXOC3L4, EXOC4, EXT1, EXTL3, EZH2, F2R, F7, FABP5, FADS2, FADS3, FAM110D, FAM111A, FAM162B, FAM167B,
FAM20C, FAM78A, FAT1, FAT4, FBLN5, FBN1, FBXL20, FBXO5, FBXW2, FCER1G, FCER2, FCGR1A, FCHO1, FCMR, FCRL2, FEM1C, FEN1, FERMT3, FGD3, FGD6, FGF2, FGR, FHL1, FIG4, FJX1,
FKBP10, FKTN, FLI1, FLRT3, FLT1, FLT4, FMNL1, FMOD, FN1, FNBP1L, FNDC3B, FNIP2, FOXF2, FOXM1, FREM1, FRRS1, FRZB, FSCN1, FST, FSTL1, FTH1, FURIN, FUS, FXYD5, FYN,
FZD1, FZD4, GADD45B, GALNS, GALNT10, GAPDH, GARRE1, GAS2L3, GAS6, GAS7, GASK1B, GBA1, GCNT4, GDA, GDF15, GDI2, GGTA1, GHRL, GIMAP4, GIMAP8, GJA1, GJA4, GJA5, GJD3, GLIPR2,
GLIS2, GLP1R, GLRX, GLUD1, GM2A, GMFB, GNAI2, GNB4, GNG11, GNPDA1, GOLGA7, GOLM2, GPCPD1, GPM6B, GPNMB, GPR132, GPR146, GPR176, GPR183, GPR68, GPRC5A, GPX1, GRAP2, GRB10, GRIA3,
GRN, GSAP, GTSE1, GUCY1A1, GUCY1B1, GUSB, GYG1, GZMA, GZMK, H1-0, H1-1, H1-5, H2AC4, H3C1, H3C13, HAAO, HAS2, HASPIN, HAVCR2, HBEGF, HBP1, HCFC1, HCLS1, HEG1, HELLS,
HELZ2, HEPH, HEXA, HEXB, HEYL, HGF, HHEX, HIC1, HIF1A, HIP1, HIPK2, HIVEP3, HK3, HLA-DMA, HLA-DMB, HLA-DOB, HLA-DQA1, HLX, HMCN1, HMGCS1, HNRNPA1, HOXA5, HPGDS, HRH2, HS2ST1,
HSD11B1, HSD11B2, HSPA14, HSPG2, HVCN1, ICAM1, ICOS, ID2, ID3, IER3, IER5L, IFI27L2, IFI30, IFIT2, IFNAR1, IFNAR2, IFNGR1, IFNGR2, IGF1, IGF2R, IGFBP2, IGFBP7, IGSF10, IGSF6, IKZF1,
IKZF3, IL10RA, IL16, IL17RA, IL17RD, IL1B, IL1R1, IL1RN, IL21R, IL2RB, IL2RG, IL33, IL36R, IL4R, IL6ST, IL7R, IL9R, ILDR2, INPP4B, INPP5D, INSYN2A, INSYN2B, IPCEF1, IQGAP1, IQGAP3,
IRAG2, IRF4, IRF5, IRF8, ISG15, ISM1, ITGA1, ITGA2, ITGA3, ITGA4, ITGA5, ITGA6, ITGAE, ITGAL, ITGAM, ITGAV, ITGAX, ITGB1, ITGB2, ITGB5, ITGB6, ITK, ITM2A, ITPRIPL2, JAK1,
JAK2, JAK3, JCHAIN, JPT1, KCNH1, KCNK13, KCNN3, KCTD12, KDR, KHDRBS2, KIF11, KIF15, KIF20A, KIF20B, KIF4A, KIRREL1, KIT, KITLG, KLHL5, KLHL6, KLRG1, KLRK1, KMO, KNL1, KNSTRN,
KNTC1, KYNU, LACC1, LAMA1, LAMA3, LAMB1, LAMB3, LAMC1, LAMC2, LAMP1, LAMP3, LAPTM5, LAT2, LBH, LCK, LCN2, LCP1, LDB2, LEF1, LEPROT, LGALS1, LGALS3, LGALS9, LGMN, LHFPL2,
LHX6, LIFR, LIMS1, LIPA, LITAF, LIX1L, LNPEP, LOX, LOXL1, LPAR5, LPCAT1, LPCAT2, LPXN, LRG1, LRP1, LRP12, LRP2, LRRC32, LRRC58, LRRC8B, LRRC8C, LRRC8D, LRRK2, LTB, LTBP3,
LTN1, LUZP1, LY6E, LY86, LY9, LYN, LYVE1, MACF1, MAF, MAFB, MALT1, MAMLD1, MAN2A2, MAN2B1, MANBA, MAOA, MAP2, MAP3K8, MAP6, MAPK1, MARCHF1, MARCKSL1, MARCO, MATN4, MBNL1,
MBNL2, MBTPS1, MCAM, MCM2, MCM3, MCM4, MCM5, MCM6, MCTP1, MDFIC, MDGA1, MED22, MEF2A, MEF2C, MEGF10, MEOX2, MEST, MEX3B, MFAP4, MFAP5, MFGE8, MFSD12, MGP, MICAL1, MID2,
MINDY2, MIS18BP1, MKI67, MLC1, MLKL, MME, MMP12, MMP13, MMP14, MMP19, MMP2, MMP8, MMRN2, MMS22L, MOB3A, MRC1, MRC2, MS4A14, MS4A2, MS4A7, MSN, MSR1, MSRB1, MTMR2, MTNR1B,
MTPAP, MTSS1, MXRA8, MYADM, MYBL1, MYCBP2, MYCT1, MYEF2, MYLIP, MYO10, MYO1C, MYO1F, MYO1G, MYO5A, MYO7A, NAPSA, NATD1, NAV1, NCALD, NCAPD2, NCAPG, NCAPG2, NCAPH, NCF1, NCF4,
NCKAP1, NCKAP1L, NCOA4, NDC1, NDC80, NDNF, NDST1, NECAP2, NEDD1, NEDD9, NEIL3, NEK6, NEMP2, NFAM1, NFIB, NFKB2, NFKBIE, NFYA, NHLRC3, NID1, NIT2, NLGN2, NLRC3, NLRC5, NMNAT2,
NOCT, NOPCHAP1, NOS2, NOSTRIN, NOTCH3, NOX4, NPC1, NPC2, NPNT, NPTN, NPTX1, NR2F2, NR3C1, NR5A2, NRCAM, NREP, NRP1, NRP2, NRROS, NT5E, NTRK2, NUCKS1, NUP160, NUP210, NUSAP1,
NXPE2, NXPE3, NXPE4, NYNRIN, OGFRL1, OGT, OLFM1, OLFML3, OLR1, ORC1, OSBPL8, OSMR, OTULINL, OXR1, P2RY6, P4HA3, PABPC1, PAG1, PALB2, PALM2AKAP2, PAMR1, PAQR8, PARD6B, PARPBP, PAX5,
PBK, PCDH12, PCDH17, PCDH18, PCDHA6, PCDHB14, PCDHGC3, PCNA, PCYOX1, PDE1B, PDE5A, PDGFB, PDGFRA, PDGFRB, PDLIM1, PDPN, PDZD2, PEAK1, PEAR1, PECAM1, PFN1, PGAM1, PGAP1, PGLYRP2, PHEX,
PHKA2, PHLDA3, PHLDB2, PI15, PICALM, PIEZO1, PIEZO2, PIF1, PIGBOS1, PIK3AP1, PIK3C2A, PIK3CD, PIK3CG, PIK3R3, PIK3R5, PIK3R6, PILRA, PIM1, PIP4K2A, PITPNC1, PKM, PLA1A, PLA2G15, PLA2G7, PLA2R1,
PLAU, PLBD1, PLCB1, PLCD4, PLCG2, PLCL2, PLD3, PLD4, PLEK, PLEKHA2, PLEKHG1, PLEKHH2, PLEKHO2, PLIN2, PLK2, PLOD2, PLS3, PLSCR3, PLSCR4, PLVAP, PLXDC1, PLXDC2, PLXNA1, PLXNA4, PLXNC1,
PLXND1, PMP22, PNPLA1, PODXL, POGLUT1, POLE, POSTN, POU2AF1, PPFIA4, PPFIBP1, PPIA, PPIC, PPP1R16B, PPP1R18, PPP1R9B, PPP2R5C, PPT1, PRAG1, PRC1, PRCP, PRDM1, PRDX1, PRELP, PREX1, PREX2,
PRKACB, PRKCB, PRNP, PROS1, PRR11, PRR5L, PRRG3, PSAP, PSAT1, PSD4, PSMB8, PSMB9, PSMD14, PSMD8, PSRC1, PTAFR, PTBP3, PTCH1, PTEN, PTGER2, PTGER3, PTGER4, PTGES, PTGFRN, PTGIR,
PTGS1, PTK2B, PTP4A3, PTPN22, PTPN4, PTPN6, PTPN7, PTPRB, PTPRC, PTPRD, PTPRE, PTPRM, PTPRO, PTX3, PXDN, RAB11FIP5, RAB31, RAB3IL1, RAB5C, RAB8B, RAC2, RACGAP1, RACK1, RAP1B, RAP1GDS1,
RAP2A, RAP2B, RAPH1, RASAL3, RASGRF2, RASGRP1, RASGRP3, RASSF2, RASSF4, RBL1, RBMS1, RCAN1, RCSD1, RELL1, RFTN1, RGS16, RHOC, RHOG, RHOH, RIC1, RIGI, RIPK3, RIPOR2, RNASE4, RNASEL,
RNF122, RNF144A, RNF149, RNF150, RNF213, RNF26, ROBO2, ROBO4, RPL13, RPL13A, RPL17, RPL23A, RPL24, RPL32, RPL35A, RPL37A, RPL38, RPL39, RPL6, RPL7A, RPLP0, RPS11, RPS15A, RPS20, RPS24,
RPS27A, RPS3A, RPS4X, RPS5, RPS6, RPS6KA3, RPS7, RPS8, RRM1, RRM2, RSAD2, RUBCNL, RUNX3, S100A10, S100A14, S100A16, S100A4, S100A6, S1PR1, S1PR2, S1PR3, SACS, SAMD12, SAMD5, SAMD9L,
SAMHD1, SASH3, SATB1, SAV1, SBK1, SCAMP5, SCARB1, SCARB2, SCEL, SCML4, SCN3B, SCN7A, SCUBE1, SDC2, SDC3, SDCBP, SDK1, SELENOF, SELENON, SELENOP, SELL, SELP, SELPLG, SEMA3A, SEMA3C,
SEMA3F, SEMA4A, SEMA4D, SEMA5A, SEMA6A, SEMA6B, SEMA6D, SEMA7A, SEPTIN11, SEPTIN2, SEPTIN7, SERINC3, SERPINE1, SERPINE2, SERPING1, SERPINH1, SESN2, SESN3, SF3B1, SFRP1, SFTPB, SFTPC, SGK1, SGO2, SGPL1,
SH2B2, SH3BGRL3, SH3BP2, SH3KBP1, SH3PXD2B, SHROOM4, SIDT2, SIGLEC1, SIGMAR1, SIRPA, SKAP1, SKAP2, SLA, SLAMF6, SLAMF7, SLAMF9, SLC11A1, SLC12A4, SLC12A6, SLC15A3, SLC16A6, SLC16A9, SLC18A1, SLC20A1, SLC25A45,
SLC26A11, SLC26A4, SLC27A6, SLC29A3, SLC31A2, SLC34A2, SLC35D4, SLC35F6, SLC36A2, SLC39A14, SLC39A8, SLC40A1, SLC43A2, SLC44A1, SLC44A2, SLC49A3, SLC66A3, SLC6A14, SLC6A2, SLC7A5, SLC7A8, SLC8A1, SLCO2A1, SLCO5A1, SLIT2,
SMC2, SMC4, SMCHD1, SNAI1, SNN, SOAT1, SOCS3, SOD3, SON, SORT1, SOX11, SOX17, SOX4, SOX7, SP1, SP100, SPARC, SPARCL1, SPC25, SPDL1, SPECC1, SPI1, SPIC, SPINK5, SPNS2,
SPOCK2, SPON1, SPP1, SPPL2A, SPRED1, SPRY4, SPTBN1, SRGN, SRPX2, SSR2, SSR3, ST3GAL1, ST6GAL1, ST6GALNAC2, ST6GALNAC3, ST6GALNAC4, ST8SIA4, STAB1, STAB2, STARD4, STARD5, STARD9, STAT1, STAT4, STEAP3,
STING1, STK17B, STMN1, STX12, SULF1, SUSD3, SUSD4, SUSD6, SVEP1, SYK, SYN2, SYNGR2, SYT12, TACC1, TACC3, TACSTD2, TANK, TAP1, TASL, TBC1D10C, TBC1D2, TBX21, TBX3, TBX4, TBX5,
TBXAS1, TCF19, TCF21, TCF7, TCF7L2, TDO2, TEK, TFEC, TFPI, TGFB1, TGFB2, TGFBI, TGFBR1, TGFBR2, TGM1, TGM2, THBD, THBS1, THBS2, THBS4, THEMIS2, THSD1, THY1, TIAL1, TICAM2,
TICRR, TIFAB, TIMP1, TIMP2, TIMP3, TINAGL1, TIPE2, TLN1, TLR1, TLR2, TLR3, TLR6, TLR7, TLR8, TLR9, TM6SF1, TMEM100, TMEM106A, TMEM123, TMEM140, TMEM150B, TMEM156, TMEM167A, TMEM184C, TMEM229B,
TMEM26, TMEM273, TMEM37, TMEM74, TMEM88, TMOD2, TMOD3, TMSB10, TMSB4X, TNC, TNF, TNFAIP2, TNFAIP3, TNFRSF11B, TNFRSF12A, TNFRSF13B, TNFRSF13C, TNFRSF1A, TNFRSF1B, TNFRSF9, TNFSF10, TNFSF13B, TNFSF8, TNIP3, TOP2A,
TP53INP1, TPM4, TPP1, TPX2, TRAF3IP3, TRAM2, TREM2, TRIM59, TRIP13, TRPC6, TRPS1, TRPV2, TSPAN18, TSPAN32, TSPAN4, TSPAN5, TSPAN7, TSPAN8, TSPAN9, TSTD2, TTK, TTYH2, TTYH3, TUBB, TXK,
TXNDC16, TYMS, TYROBP, UBASH3B, UCK2, UCP2, UGCG, UHRF1, ULBP1, UNC5B, UNC93B1, USF3, VANGL2, VASH1, VAV1, VCAM1, VCAN, VCL, VEGFA, VIM, VPS13C, VPS25, VSIR, VSTM4, VWF,
VXN, WDHD1, WDR1, WDR5B, WLS, WNK1, WNT2, WNT7A, WSB1, XIAP, XRCC2, XRN2, YME1L1, ZDHHC3, ZDHHC5, ZEB2, ZFP41, ZGRF1, ZKSCAN8, ZMAT3, ZMYND15, ZNF365, ZNF385A, ZNF436, ZNF462,
ZNF521, ZNF831, ZRANB3

Decreased expression (1150):
LYPD2, HSPB8, CEP290, CCDC180, MB, FSIP1, DCDC2B, TENT5C, CACNA1G, CFAP100, P2RX6, LMLN, CIMIP2B, ARRDC4, CFAP45, PHF1, SPATA6L, TSC22D3, CREBZF, TNXB, ARHGAP32, DYNC2H1, LGALS12, PRICKLE4, DSG2,
DPEP1, RAB11FIP4, MYCL, NUDT4, NGEF, PAX9, TCEA3, KREMEN1, C8orf33, EEF2K, FCGBP, ERICH3, PPP1R37, LINC02610, DDIT4, CDH26, ERICH5, CCDC171, PPARGC1A, CTXN1, CAPSL, JAG2, COL20A1, ZBTB16, NME5,
ATP2A2, RGS11, SMIM22, GCK, LMAN2L, FAM161A, GPRASP1, NAV2, SCUBE3, CCDC40, STARD10, DNAI1, TAF1A, DNAI4, DEDD2, B3GNT4, MYPN, SLC24A3, CFAP47, TBX1, WFDC1, PRDX5, ELAPOR1, TTC39A, FHDC1,
CLMN, PTPN13, ODAD4, EFCAB6, CLASRP, CNN1, CHRM2, PTP4A1, FOXA1, BAG3, KRT9, EYA2, CELF4, PTPRZ1, LRGUK, DRC11, LRIG1, SHANK2, NUDT14, SLC27A1, RPUSD3, CELSR2, LRRC74B, KCNMA1, KATNAL2,
SORL1, OBSL1, CAPN10, DIXDC1, RPTN, HIF3A, THBS3, KLC1, CFAP300, UHMK1, AGBL5, IL13RA1, C17orf58, ZNF839, FSD2, TTLL4, FHIP1A, CELSR1, LRRC46, PRR18, FRMPD2, DNAJA1, ZMYND10, COLQ, SLC38A3,
MCIDAS, TCP11, RBM39, RFK, RHPN1, CFAP69, ABHD3, ANKRD6, TMC4, HSPA1A, ST8SIA6, SLC44A4, TNK1, LPAR3, NUDC, SPMIP6, SCGB1A1, PCYT1B, ATP2C2, CFAP54, CRELD2, ADH7, RASEF, DZANK1, ASPH,
ENTPD5, CFAP46, HEPACAM, MLPH, CSPP1, ARMH1, HSPH1, WDR38, CCDC9, KIF19, TANC2, CRACDL, STK11, DCC, SGMS2, TEKT1, PCK1, CFAP57, ANKRD45, DNAH6, WDR90, CCL28, MIB2, ESYT3, CALCOCO1,
SYNGAP1, HID1, SYNM, DYNLT4, IFT54, ARMH4, ENO2, FLNC, GHDC, ADPRHL1, PPP1R36, EFHC1, PCP4L1, LARP4B, SERPINA9, PPIL6, PAWR, TMEM212, TNNT2, BAIAP2L1, KLHL33, DLX6, C11orf16, XIRP1, RSPH4A,
EHF, CKM, CYB5R5, CRACR2A, FAM149A, NAT14, WNT11, TEX26, MLXIPL, SPIRE2, IQCH, APPL2, TSPOAP1, GPRC5C, EFCAB12, FOS, CIDEC, FOXA3, GDPD2, TLCD5, CCDC170, UBXN10, STMND1, CRYBG2, RAB3IP,
IGFBP5, DPP6, IQCE, PDIA2, TOGARAM2, NCS1, HSP90AB1, DSPP, NAP1L3, RNF186, NICOL1, FBXO31, LGR6, CYP2F1, PDE4D, WDR72, LHX5, PPP1R12A, DRC5, KLRG2, LDB3, SACK1E, MEGF6, BAIAP2, SPATA13,
LRATD2, TTC6, USP2, NPHP4, ATP6V1B1, ASB2, STK36, LRRC43, ATP2B4, ELF3, TTLL3, HMCN2, SF3B2, CCDC181, WNK2, ANKRD66, P4HA1, LRRC36, CDHR3, FOXN4, RAB36, LEKR1, OVGP1, TCAP, SPAG17,
RIBC2, MYB, GSN, TBC1D30, INMT, SLC6A17, CCDC24, IQUB, LHB, KASH5, ALDH3B1, CCDC13, HRNR, AK9, NEK11, OTUD3, GJB1, DERPC, MUC5B, CALML4, MN1, PGRMC2, RASSF10, LRRC45, SPEF1,
VWA3B, CRACR2B, IGSF11, ANKMY1, ANKEF1, ODAD2, PYCR1, PLEKHG6, FZR1, PPP1R1B, CACNA2D3, TNS2, PCNT, PRKCZ, CFAP92, EFNB3, SIX4, CACYBP, ESRP1, JUND, DNAH1, TTLL13, CDS1, RASD1, SLC10A5,
IFT43, KCNK12, TNNI3, KCNH3, NTM, SYT5, CPE, WNK4, VPREB3, JHY, COL4A6, ANP32B, CDK15, CCDC88C, USP36, TEKT4, SIX1, TSKU, KCNMB2, LRRC23, KIF24, PPP1R12B, SEC14L3, RSPH1, TTC34,
FBXL13, PROB1, THSD7A, DHX16, ELOF1, DLEC1, SLC27A2, VIPR1, HERPUD1, LRRC71, BPIFB1, MISP, HTR1B, LUC7L3, PLCH2, DNAI3, BPHL, GPR37, RABL2B, LDLRAD1, TBX18, DYRK1B, SYDE2, CLIP2, TMC5,
TP53BP1, RASSF7, DOCK9, SORBS3, NEURL2, CHORDC1, NEURL1, DNAJB1, ACP7, DNAH9, TJP3, SPPL2B, SYNE4, C20orf96, TAGLN, DAPK2, CFAP53, DMRT2, IQANK1, OR6A2, TNRC18, HDDC3, CA8, FAM163B, DRC9,
FANCA, SDR42E2, FN3K, HJV, POR, MUC5AC, CDC20B, DYNLRB2, ERICH2, POU3F3, TTC29, SLC45A3, FLG, CHST13, EFHB, KANK1, FAM216B, AGR2, C16orf96, C7orf57, RP1, EPPK1, OR5I1, PYGB, HOATZ,
SRSF10, CFAP52, PITPNM3, DNAI2, CCDC150, CFAP70, KIF9, HSPD1, PRR36, TBC1D32, BSPRY, DALRD3, DNALI1, ANO7, JAG1, FANK1, BBS1, PPP1R16A, WDR27, HDGFL2, ST13, USP43, FOXJ1, SLC1A3, ZDHHC23,
BLTP3A, PPP1R14C, GSTO1, CYP4B1, CRELD1, CFAP119, KCNA2, PRCD, PPP1R9A, NR1D1, CDKL2, ATP13A3, PLP1, PABPN1, DAPK1, CD24, ARL3, PRR15L, CACNA1H, DYTN, ODAD3, CCDC57, GNAZ, KLHL41, ADRA2A,
RUNDC1, FBRS, DNAH2, LRRC7, ERN2, SORD, FER1L6, C8orf34, MALL, ATP1A1, RTL1, PROSER2, CIMAP1B, QSOX1, CUEDC1, PXYLP1, TRIM54, CFAP74, MAPK12, LYPD6B, ESRRG, LIAT1, CROCC, MYBPC3, ACSS1,
CROCC2, OSBPL6, CCDC81, EZR, SFI1, GRM4, LRRC26, CD4, ITGB4, DRC3, BPIFA1, DNAL1, CEP89, ASCC2, STIP1, SPAG16, CACNB1, PTMS, CFAP58, CABCOCO1, INTU, IGF2BP2, ATP1B1, CAPN13, ADAM33,
UBXN11, TCHP, GRHL2, SPICE1, MNS1, HYDIN, SART1, EID3, TYRO3, SOX2, RAPGEFL1, ODF2L, TIGD4, IQCK, AGBL2, RARB, LARS2, TPPP3, FAAH, TACC2, DYNC2I1, MRPS6, CCDC39, KCNK2, RASSF9,
PON1, COL11A2, LAD1, MGAT3, CD300LG, WWC1, CFAP157, CIMAP3, NAA16, CFAP73, SORBS2, BCL6, HSPB1, PLCH1, PRODH, GMNC, LIPT2-AS1, CUX2, MTUS1, FSD1L, GABRA2, DYDC1, CGN, SMPD3, GFY,
ACTN2, SMIM40, GRAMD1B, ABCB6, SYT17, AKAP6, ATP2B2, FAM131A, LRRFIP1, DNAH3, TCTN2, SCGB3A1, ARHGAP39, PPP1R26, LMOD1, DRC1, CEP164, C2orf81, FXYD3, SYNPO, AQP7, C22orf15, UBTF, RPH3AL, PRR5,
LRRC10B, MYH7B, MYH7, ANK3, RFX2, KY, TTC9, NEK5, FGF19, TPRN, GP2, DRC4, ANKRD42, ADAM8, SCGB3A2, LINC02560, ATP10B, CYB5A, JPH2, DAW1, WFDC2, MAPK15, SGSM1, SRCIN1, CALML3,
DRC7, C12orf56, PCLO, MYOZ3, HES6, KLF9, POU1F1, ADAMDEC1, CEP85, AUTS2, DUSP18, CABLES1, PEX7, RHBDD2, CFAP161, SLC4A3, RILP, CLIC6, SBSPON, ACTA2, SNED1, PROM1, FHAD1, HHATL, SCO2,
SPAG8, GRAMD2A, LENEP, SLC1A5, CFAP65, MGST1, SPEF2, ENTPD3, MYOM2, GPAM, UNC119B, SLC16A11, ALAS1, HYOU1, BBOF1, KLF5, ANKUB1, FHL2, IRX2, ANKRD65, EPB41L1, MMP15, SEC14L1, DBP, MYOM1,
C8orf89, SH3BGR, CRY2, PAGR1, FGFR3, TPM2, CFAP206, CASZ1, IFT57, ODAD1, CCDC157, C10orf53, SAFB2, CREM, DEPP1, ITPKA, ELMOD1, SCFD2, AHSA1, COPS3, CCDC117, TMEM278, CYP2E1, CLDN3, NOVA2,
SEC14L2, SPEG, FAM3D, IFT172, FOXC1, NHLRC4, VTCN1, ENO4, ASPG, KLK11, MUC4, CDHR4, DNAI7, ASB14, CFAP44, SYTL2, ETFBKMT, MPZ, PLIN5, HS3ST4, WDR49, PRDM16, HMGCS2, DZIP1L, AKAP8L,
LCA5, SNRNP70, KCNMB1, SPATA33, BCL7A, ISG20, ARHGEF28, KLF15, TEX50, TBCEL, TRPM4, TACR1, TSGA10, TEF, FMO3, ODF2, SPA17, DNAAF4, IKBKG, FERMT1, CFAP298, RHPN2, SEC14L5, FAM47E, MAP7,
TSNAXIP1, PIGR, SOX9, ULK4, SMIM5, GRIP2, RFX3, ITPRID1, MECOM, CCDC87, CKMT2, MYL2, VWA3A, SMOC1, STK33, DYNC2I2, TYMP, GABRE, MAP3K21, TNNC1, GPR137, ENGASE, SGSM3, HRC, MAP9,
BBOX1, C12orf60, MYCBPAP, DMPK, SCN5A, CHCHD10, URB1, ENKUR, ADAMTS20, KLHDC9, SOBP, SPATA24, TLE2, RSPH14, JDP2, BAIAP2L2, CMYA5, CAPN9, MORN3, NEK10, CEP70, NDUFB2, SLC5A8, CFAP99, JADE1,
SPINT2, CPLX2, CDC14A, KCTD8, RYR2, LTBP4, IGFBP6, ENAH, DNAJA4, MAP3K19, MDH1B, IFT88, OSBPL3, CFAP210, CCDC17, KIF21A, DES, SLC4A5, SYNE1, CFAP90, DCXR, COL8A2, LDHB, DIRAS2, AKAP9,
HIP1R, NEK2, TSC22D1, TTN, COL23A1, DNAH12, ESPN, CYP2S1, PCGF2, CCSER1, PACRG, KIF27, SLC5A3, CEP83, CCDC33, LRRC51, NECTIN4, SYNPO2, NR4A2, P4HA2, DNAAF1, TTLL10, MAP1B, LZTS3, TTC12,
GSE1, FOXO3, MYH11, GNAO1, PTPRU, PPL, TUBB4B, TMOD1, CA3, XK, IFT122, EPS8L1, RPGRIP1L, SPDEF, SOD1, CFAP97D2, ARMC3, DDRGK1, NME9, KIF6, FADS6, RORB, REEP6, METRN, ESRP2,
PER1, GRIP1, CCDC30, LAMA5, CENPB, MPG, AKAP14, LMO7, OSBPL10, ATP6V1C2, COQ8B, CHAD, SLC23A2, TXNIP, CFAP221, MAP3K6, ITGA11, NOTCH2, RAP1GAP, NR1I2, GSR, KIAA0319, SIK1, STRBP, WDR31,
ARMC2, GABRP, DMD, C16orf46, CFAP251, AOX1, PLCB4, CFAP126, CNKSR2, OTX1, ADCY5, PPP1R10, TTLL9, SAXO2, KLHDC7A, LRRIQ1, TSPAN1, ERBB4, PLIN4, GNB5, NT5DC3, MYH6, GLUL, SOX6, MOK,
STPG1, RAC3, WDPCP, DUSP1, CFAP61, DNAH5, SH3BGRL2, CLXN, TST, MCF2L, CA9, CERKL, ADAMTSL4-AS2, STIM1, CCDC191, DPCD, MARCHF4, OLIG3, DNAJB2, ITPR3, BDH1, TTLL6, IRX5, DRC8, HSPA2,
CFAP91, KRTCAP3, CIBAR2, KATNIP, HOMER2, GGA1, ACSL1, CFAP276, SIN3B, CFAP299, CEP126, BMPR1B, EVA1C, DNAJB13, NEK1, ZDHHC1, DRC2, CADM4, TXLNG, PI16, WDR54, LTK, ZCCHC12, BBS9, ARHGEF38,
ADIPOQ, ADAM28, DNAH10, CEP131, UNC79, ACSM1, TP73, COL19A1, CFD, RUNX1, NRBP2, XYLB, GPR155, SHANK1, SPAG6, DNAAF2, TEKT2, TTC16, DNAAF3, RBM24, FAM43A, DTHD1, SNRPA, HOOK2, HSPA5,
FKBP4, ANKFN1, DRC10, CCDC148, SLC26A2, FAM13A, GRHL1, SAXO4, CCDC184, UCHL5, CCDC146, DDO, PIH1D2, PIR, FGFR2, MYO5C, NWD1, OPTN, SCIN, SAXO6, GALNTL6, SPATA17, CDR2, C22orf23, GFRA1,
ARHGDIG, GAS2L2, PM20D2, LRRC73, KNDC1, FUT9, OBSCN, TMEM232, WDR93, EIF2A, MSI2, DEUP1, ECT2L, PIERCE1, PTGES3, PPARA, PRKAR2B, PICK1, PLEKHG3, SLC4A4, ACTC1, ALDH3A1, SBK3, ZBBX, IL22RA1,
OLFML2A, EPHA5, SLC35G6, ADGRV1, MGST2, TMEM107, CCDC60, EPB41L4B, LRRC56, MORN1, GIGYF1, PLK5, ARL4A, ADAM22, FREM2, LIPE, LTF, SLC7A4, LGR4, RGS22, PER2, CXXC1, CFAP43, BANP, CLCA1,
LRRC34, CFAP77, FBXL2, TAS1R1, DNAAF11, PLXNB1, TTC21A, FAM81A, FOXQ1, ADGB, ENDOG, FBF1, LRATD1, HSP90B1, DNAH11, TRAK1, C21orf58, TM4SF1, KIAA2012, PLCB3, SLC12A2, FAM161B, MYO1H, TBATA, SOX21,
IFT81, KCNE3, PIP5KL1, MAPRE3, TFAP2A, ARHGEF19, FAM227A, MYLK4, CATSPER3, CFAP141, GIPC2, CEP128, CDKL4, GAL3ST3, SLC16A7, PRPF40B, CATIP, SLC38A1, MAK, CLDN7, CCN3, SLC1A4, C1orf87, PCSK4, TFF2,
FAM167A, CCDC78, CCDC187, AK7, HSP90AA1, CIZ1, HSPA4L, SPATA18, PDK4, DZIP1, SLC1A1, ACSL3, TCHH, DCDC2, C6orf132, GRB7, TRIM66, RAB44, FAM107A, RSPH9, GLIS3, CFAP96, SPTBN2, DVL1, CHCHD6

Gene list: GSE154074_2_v_0_bleomycin_mouse
wt nc strain background c57bl/6 age 3 months sex male /variation wild type control (sham) lung vs dn pc strain background c57bl/6 age 3 months sex male /variation transgenic human surfactant protein c promoter driven m2 flag p38alpha dominant negative bleomycin injected (blm) lung form p38î± blm (RummaGEO, )
Study: GSE154074
Link: https://rummageo.com/term-search?q=GSE154074
